# AP2A2

Organism: Homo sapiens
Source: Harmonizome dataset CM4AI KOLF21J CRISPRi Gene Perturbation Atlas
Set type: gene perturbation
Association: gene-gene perturbation associations by differential expression of gene A following perturbation of gene B
Measurement: gene expression by RNA-seq

adaptor-related protein complex 2, alpha 2 subunit.  (NCBI Entrez Gene Database, 161)

Increased expression (265):
SLC26A9 BMP8A FETUB GFAP SCNN1G ADH1A ASPA SNAP25 C19orf67 CEP19 CA6 SP7 CDKN2B CCL5 NME8 IZUMO3 SLC46A2 HEATR9 SPINK4 TMEM176B FGL1 TSGA13 PON1 CNTNAP4 CCNB3
TNFSF15 REN C3orf22 TDRD9 GAD2 ZNF804B BOLA2 CLCF1 DDX53 FGF9 PODN FXYD3 FXYD4 EYA4 SPINT4 CHRNA10 RTP4 CHRNB3 PSCA MEIKIN TCP11 NAA11 B3GNT6 SLC37A2 MPO
BMP5 DENND6B RSPH1 GRPR GPD1 VWA5B2 OR56B2 GBP2 ALX4 RCVRN KRT81 SMLR1 LMNTD1 TMPRSS3 ZNF441 IMPG1 ABCA9 PARVG GBP1 GNGT2 IRAG2 PNMA6F THSD8 NOTCH2NLB C17orf113
C20orf204 CLEC20A H2BW2 CBY2 DUSP29 SPATA46 NIBAN3 SYT15 LTA LTB IRF8 PCDHB10 DMP1 OR2A5 ARHGDIG GJA5 HRH4 PLEKHG7 CD93 TXLNB CEMP1 ZSWIM2 FCGR2A IDO2 LGSN
TAS1R1 ALG10B PRR19 C1QTNF2 RUNX3 SLC45A2 REC114 C1orf162 CIDEB PTP4A1 AKR7L GGN FIBIN HLA-DOB NPPA CCL27 SLA2 PTPN22 IGFBP1 GP5 AMIGO1 ALAS2 ARL13A PRSS53 SCGB1A1
CDH17 ZMYND15 TPPP3 SERPIND1 LRRC36 RBM24 CATIP SFRP4 RRH KLHL41 ERICH6B GOLGA6C LYL1 CCL15 SERPINA5 CYS1 ANKRD65 PIH1D2 PATE4 CST4 POF1B ANKS4B IL1A ADGRA1 FATE1
KLHL1 PENK ACKR2 TGM7 GREM1 PADI1 PADI3 CPN2 LMX1A C10orf105 MMEL1 CCDC78 ANGPTL3 NPM2 VMO1 GOLGA8R SERPINC1 GPR179 FLNC SEZ6L MAMLD1 SLCO1C1 PTPN7 ADGRF5 INSL6
CALY ABCA13 CSF1R CD27 DND1 SLC36A3 SLITRK3 VTCN1 CLCNKB ARHGAP40 GRAPL ANKRD7 LAMP3 KCNA2 SERPINB4 ADRA1A ARSL PWP2 ZBTB40 ZCCHC8 GPSM2 IDH3B ZNF382 AURKC PLCB3
CCDC146 RBMS1 MEIS2 FAM194C STARD8 FBXO6 RGPD1 PCDHAC1 CTSF GPER1 TNFRSF1B NTF4 PAQR3 MRPL48 PPP1R36 RAB15 SP3 BMS1 TRIM71 ATP10B VN1R1 FREM2 SPATS1 LYSMD2 CDPF1
NEGR1 RBL1 EIF4G1 AP5Z1 PITRM1 SPRY4 SLC38A4 ARMH3 DAZAP1 DCDC2C ZNF71 METTL14 GTF2A2 ICA1L UBA6 CDC42 PTGR1 DIP2A ABLIM2 GRM5 ITGB5 SATL1 LSMEM2 PCDHB16 CCDC81
MFF ZNF182 CPNE4 TMX4 AFG1L HSPA4 GCNT2 ART3 ANKRD42 GTPBP4 ZNF599 SLC1A1 RAB33B S1PR3 LEPROT

Decreased expression (116):
- PAPPA2 (pappalysin 2)
- TUBA3E (tubulin alpha 3e)
- ARGFX (arginine-fifty homeobox)
- KCNAB1 (potassium voltage-gated channel subfamily A regulatory beta subunit 1)
- SEMA7A (semaphorin 7A (JohnMiltonHagen blood group))
- ZNF772 (zinc finger protein 772)
- MMP19 (matrix metallopeptidase 19)
- CMTM2 (CKLF like MARVEL transmembrane domain containing 2)
- DUSP28 (dual specificity phosphatase 28)
- PCDHGB2 (protocadherin gamma subfamily B, 2)
- TMEM184A (transmembrane protein 184A)
- PFKFB1 (6-phosphofructo-2-kinase/fructose-2,6-biphosphatase 1)
- SBK2 (SH3 domain binding kinase family member 2)
- SLC39A7 (solute carrier family 39 member 7)
- TDRD7 (tudor domain containing 7)
- MGARP (mitochondria localized glutamic acid rich protein)
- GABRA2 (gamma-aminobutyric acid type A receptor subunit alpha2)
- LCN10 (lipocalin 10)
- SPINK1 (serine peptidase inhibitor Kazal type 1)
- KLLN (killin, p53 regulated DNA replication inhibitor)
- NR4A2 (nuclear receptor subfamily 4 group A member 2)
- FER1L6 (fer-1 like family member 6)
- FRZB (frizzled related protein)
- TRIM34 (tripartite motif containing 34)
- ABTB1 (ankyrin repeat and BTB domain containing 1)
- ISL1 (ISL LIM homeobox 1)
- EPHA3 (EPH receptor A3)
- ANKRD53 (ankyrin repeat domain 53)
- XK (X-linked Kx blood group antigen, Kell and VPS13A binding protein)
- IQCN (IQ motif containing N)
- C1orf202 (chromosome 1 open reading frame 202)
- C19orf85 (chromosome 19 open reading frame 85)
- ABHD18 (abhydrolase domain containing 18)
- ZEB1 (zinc finger E-box binding homeobox 1)
- ADGRL4 (adhesion G protein-coupled receptor L4)
- SIDT1 (SID1 transmembrane family member 1)
- RFX4 (regulatory factor X4)
- RAG1 (recombination activating 1)
- ZFR2 (zinc finger RNA binding protein 2)
- EMX1 (empty spiracles homeobox 1)
- TICAM2 (TIR domain containing adaptor molecule 2)
- ID4 (inhibitor of DNA binding 4)
- KCNJ3 (potassium inwardly rectifying channel subfamily J member 3)
- NKAP (NFKB activating protein)
- PTMS (parathymosin)
- VWA1 (von Willebrand factor A domain containing 1)
- CFAP70 (cilia and flagella associated protein 70)
- DPEP3 (dipeptidase 3)
- PDE2A (phosphodiesterase 2A)
- SPINK2 (serine peptidase inhibitor Kazal type 2)
- ADH4 (alcohol dehydrogenase 4 (class II), pi polypeptide)
- SLC23A2 (solute carrier family 23 member 2)
- LOC107985101 (uncharacterized LOC107985101)
- KMT2E (lysine methyltransferase 2E (inactive))
- ZNF506 (zinc finger protein 506)
- SMC4 (structural maintenance of chromosomes 4)
- WHR1 (winged helix repair factor 1)
- RPP21 (ribonuclease P subunit p21)
- FAHD2A (fumarylacetoacetate hydrolase domain containing 2A)
- PLEKHH2 (pleckstrin homology, MyTH4 and FERM domain containing H2)
- ZXDC (ZXD family zinc finger C)
- ACTR10 (actin related protein 10)
- CFAP97 (cilia and flagella associated protein 97)
- WDR59 (WD repeat domain 59)
- TENT5A (terminal nucleotidyltransferase 5A)
- ZNF25 (zinc finger protein 25)
- PNPLA7 (patatin like domain 7, lysophospholipase)
- SAXO5 (stabilizer of axonemal microtubules 5)
- GNMT (glycine N-methyltransferase)
- HSPB8 (heat shock protein family B (small) member 8)
- CLVS1 (clavesin 1)
- TNRC6B (trinucleotide repeat containing adaptor 6B)
- SERPINF1 (serpin family F member 1)
- IL20RB (interleukin 20 receptor subunit beta)
- SDF4 (stromal cell derived factor 4)
- VRK2 (VRK serine/threonine kinase 2)
- TM7SF3 (transmembrane 7 superfamily member 3)
- SDC1 (syndecan 1)
- LGR6 (leucine rich repeat containing G protein-coupled receptor 6)
- TRIM69 (tripartite motif containing 69)
- KIAA1614 (KIAA1614)
- CCL28 (C-C motif chemokine ligand 28)
- SLC5A5 (solute carrier family 5 member 5)
- PRX (periaxin)
- IL17RE (interleukin 17 receptor E)
- FUT2 (fucosyltransferase 2 (H blood group))
- TMSB10 (thymosin beta 10)
- HPF1 (histone PARylation factor 1)
- TSPAN15 (tetraspanin 15)
- FAM174B (family with sequence similarity 174 member B)
- IPMK (inositol polyphosphate multikinase)
- AP2A2 (adaptor related protein complex 2 subunit alpha 2)
- ZNF710 (zinc finger protein 710)
- YIF1A (Yip1 interacting factor homolog A, membrane trafficking protein)
- KCNQ4 (potassium voltage-gated channel subfamily Q member 4)
- DDAH1 (dimethylarginine dimethylaminohydrolase 1)
- TJP3 (tight junction protein 3)
- C10orf143 (chromosome 10 open reading frame 143)
- TRMT2A (tRNA methyltransferase 2A)
- IL1RAPL2 (interleukin 1 receptor accessory protein like 2)
- CRB2 (crumbs cell polarity complex component 2)
- HLA-DRA (major histocompatibility complex, class II, DR alpha)
- ZBTB18 (zinc finger and BTB domain containing 18)
- PDIA5 (protein disulfide isomerase family A member 5)
- SLBP (stem-loop histone mRNA binding protein)
- NUDC (nuclear distribution C, dynein complex regulator)
- RNMT (RNA guanine-7 methyltransferase)
- IQGAP3 (IQ motif containing GTPase activating protein 3)
- ACCS (1-aminocyclopropane-1-carboxylate synthase homolog (inactive))
- PLLP (plasmolipin)
- AARS2 (alanyl-tRNA synthetase 2, mitochondrial)
- PSTK (phosphoseryl-tRNA kinase)
- PARVB (parvin beta)
- SNX12 (sorting nexin 12)
- ZNF443 (zinc finger protein 443)
- CFAP92 (cilia and flagella associated protein 92 (putative))
